Set: Perturb_10663_OE_HSPB3_SRP288471
Species: Homo sapiens
Database: Harmonizome dataset PerturbAtlas Signatures of Differentially Expressed Genes for Gene Perturbations
Description: OE perturbation targeting HSPB3 in LHCN-M2 cell line (Study accession: SRP288471) (PerturbAtlas)
Set type: gene perturbation
Association: gene-gene perturbation associations by differential expression of gene A following perturbation of gene B
Measurement: gene expression by RNA-seq

Increased expression (13):
MARS1 PCED1B FHOD1 CYP3A5 CARHSP1 HCFC1R1 MSC HSP90AA1 CERT1 DNAJA1 FAM168A REX1BD NAALAD2

Decreased expression (49):
- CCR7 (C-C motif chemokine receptor 7)
- BAIAP2L1 (BAR/IMD domain containing adaptor protein 2 like 1)
- ZBTB48 (zinc finger and BTB domain containing 48)
- DNAH10 (dynein axonemal heavy chain 10)
- CPSF4 (cleavage and polyadenylation specific factor 4)
- WDR20 (WD repeat domain 20)
- SPEN (spen family transcriptional repressor)
- FANCC (FA complementation group C)
- GPX3 (glutathione peroxidase 3)
- LRSAM1 (leucine rich repeat and sterile alpha motif containing 1)
- CCDC85B (coiled-coil domain containing 85B)
- FGF14 (fibroblast growth factor 14)
- IL16 (interleukin 16)
- VEPH1 (ventricular zone expressed PH domain containing 1)
- TBC1D20 (TBC1 domain family member 20)
- QRFP (pyroglutamylated RFamide peptide)
- MNMIP1 (manchette microtubule inner protein 1)
- MARCHF7 (membrane associated ring-CH-type finger 7)
- FSIP1 (fibrous sheath interacting protein 1)
- MAPK8 (mitogen-activated protein kinase 8)
- ARMC7 (armadillo repeat containing 7)
- ZNF771 (zinc finger protein 771)
- DEXI (Dexi homolog)
- ALDH1A3 (aldehyde dehydrogenase 1 family member A3)
- ABR (ABR activator of RhoGEF and GTPase)
- KMO (kynurenine 3-monooxygenase)
- MROH1 (maestro heat like repeat family member 1)
- CDK10 (cyclin dependent kinase 10)
- DDX39A (DExD-box helicase 39A)
- LRRC75A (leucine rich repeat containing 75A)
- TUBGCP6 (tubulin gamma complex component 6)
- SFI1 (SFI1 centrin binding protein)
- TSPAN31 (tetraspanin 31)
- C11ORF48
- DNAJC11 (DnaJ heat shock protein family (Hsp40) member C11)
- LYPD1 (LY6/PLAUR domain containing 1)
- CTU2 (cytosolic thiouridylase subunit 2)
- CMTM4 (CKLF like MARVEL transmembrane domain containing 4)
- SZT2 (SZT2 subunit of KICSTOR complex)
- DMAP1 (DNA methyltransferase 1 associated protein 1)
- RHOF (ras homolog family member F, filopodia associated)
- LRTOMT (leucine rich transmembrane and O-methyltransferase domain containing)
- SLC38A10 (solute carrier family 38 member 10)
- NF1 (neurofibromin 1)
- MYH7B (myosin heavy chain 7B)
- MTBP (MDM2 binding protein)
- PSMB7 (proteasome 20S subunit beta 7)
- FCGR1A (Fc gamma receptor Ia)
- RTRAF (RNA transcription, translation and transport factor)
